thiocolchicoside
Homo sapiens, DSigDB

Evidence: expression signature from Connectivity Map microarrays

Up in MCF7 cells (4):
OAS1, IFIT1, IRF9, IFI6
